Cilostazol-1500 mg/kg in CMC-Rat-Heart-1d
Rattus norvegicus, Enrichr library DrugMatrix

Set type: genes differentially expressed in rat or human cells and tissues after a compound
Resource: https://ntp.niehs.nih.gov/drugmatrix/

Up-regulated or higher (348):
Serping1, Smtn, Timp2, Hspa5, Hhatl, Snrnp27, Herpud1, Mdh2, Abcf1, Ddit4l, Acadvl, Map2k5, Fbxw5, Gpx3, Ndufaf8, Lamp1, Ppp2r1b, Pcsk6, Pabir1, Hipk2, Npm1, Mpc1, Hsd17b12, Samm50, Eif2s1,
Marchf6, Slc6a12, Tmem41a, Rps17, Prdx2, Tst, Derl1, Lamtor2, Tmod1, Csde1, Hspe1, Nme2, Gstp1, Selenop, Cisd3, Rack1, Atp5mc1, Inhbe, Cep19, Bnip2, Ndufb7, Usp14, Plrg1, Rps10, Unc119,
Map2k1, Hspb8, Higd2a, Ak3, Atp5f1d, Cox17, Atp5po, Spop, Me3, Srgn, Anxa1, Clybl, Slc4a1ap, Copb2, Slc25a3, Csrp3, Ndufb8, Pdk1, Gda, Tmem256, Slc6a8, Klf9, Lamtor1, RGD1561181, Kmt5c,
Fdft1, Mmp14, Smim7, Tsen15, Hmga2, Rara, Gypc, Cd63, Hacd2, Cox6a2, Srsf11, Rab11a, Sgta, Hopx, Cryab, Crat, Calm2, Lmod2, Phldb1, Rarres2, Nit2, Fgf9, Nexn, Ptges2, Fth1,
Bsg, Mrps9, Kmt5a, Acat1, Mrpl18, Tsc22d4, Bnip1, Tspan12, Maf1, Septin2, Pkp2, Ldhd, Capn15, Plaat3, Me1, Rabl6, Atp5pb, Mbd3, Mmp2, Dmac1, Fh, Selenbp1, Ndufa3, Naxe, Timm17a,
Klc1, Echdc2, Cfl1, Dhrs7c, Txndc15, Isoc2b, Hadh, Rnaset2, Aqp7, Slc25a20, Raly, Puf60, Psme1, Isg20l1, Cyb5b, Ywhah, Chkb, Nop53, Ephx2, Ntmt1, Kmt2b, Adgrf5, Hccs, Tacr1, Ndufb10,
Dsp, Mlycd, Ngdn, Rangrf, Pgk1, Rpl32, Mrps15, Qki, Ndufv2, Ndufs2, Serf2, Nudt4, Nfyc, Micos10, Srsf5, Rbpms, Rpl6, Trak2, Plpp7, Clpp, Nedd4, Echs1, Cuta, Inha, G0s2,
Ccl6, Rps6, Tmem223, Sln, C1h19orf81, Tagln2, Dcxr, Smad5, Tmem38a, Clic2, Nf1, Tfam, Acadl, Ddx1, RT1-Da, Vps51, Pgm2, Dek, Spink8, Kdelr1, Mrps23, Lzts2, Tmem50a, Camk1, Sert1,
Lcp1, Kcnt1, Tnni3, Ldha, Cd1d1, Plpp3, Cox14, Obscn, S100a1, Fahd2a, Grpel1, Tmed2, Rpl10, Mag, Adora3, Rab12, S100a4, Cd48, Coq10a, Eif5, Alas1, Trak1, Foxa3, Lmo4, Ucp2,
Macrod1, Vps29, Man1c1, LOC100125365, Isca1, Atp5mc2, Gbe1, Ccdc80, Ppp1r18, Tpm4, Eif2s2, Rab11b, Fmc1, Rpl12, Anxa5, Ppp1cc, Hadhb, Alpk3, Jtb, Ramp2, Map1a, Tpd52l1, Snrpel1, Ndufs7, Uqcrc2,
Retreg1, Pecr, Ibsp, Hrc, Brox, Popdc2, Scn1b, Eef2, Slc25a30, Ccnd2, Pnrc1, Pitpnb, Atp5mf, Med1, Psmb3, Mpst, Psmc4, Gatad2b, Ndufa10l1, Rgs5, Fn3k, Myh9, Slc38a2, Stx4, Penk,
Cox5a, Gdi2, Mrfap1, Apoe, Pacsin2, Uqcc2, Ywhag, Tle5, Ivd, Armc10, Selenow, Egln3, Ddc, Atp6v1f, Casq2, Lynx1, Tmem82, Got2, Apoo, Hspb6, Sars1, Cd74, P4ha1, Pttg1ip, Mylk3,
Csrp1, Ltap1, Pdrg1, Adra1b, Sod1, Phlda3, Psma5, Coq7, Mrpl42, Acadm, Guk1, Ackr3, Psmd11, Acsl1, Trappc6a, C19h1orf198, Rps15, Suclg1, Ankrd9, Klc4, Dyrk2, Akr1b1, Idh3g, Tfg, Decr1,
Cd36, Bola1, Cycs, Acads, Cpt2, Plec, Coq3, Ldhb, Tsc22d1, Schip1, Use1, Arhgap21, Hspb7, Ppif, Glod5, Swi5, Src, Iftap, Gclm, Ckm, Araf, Mfn1, Mif

Down-regulated or lower (252):
Dnpep, Fitm1, Ddi2, Nisch, Arid2, Myl3, Manf, Fam174a, Paqr6, Vdac2, Nnt, Cavin1, Tmem11, Rnf114, Itgb1, Hk1, Retsat, Acta1, Nudt21, Pole4, Mat2b, Afg3l2, Tmed9, Ccni, Slc25a4,
Mgp, Bckdhb, Pnp, Cipc, Psmb7, Btf3, Atp5f1a, Tmem204, Ap5m1, Ppp2ca, Spry1, Mtx2, Pfdn1, Perp, Ubqln1, Tjp1, Cox7a2l, Ltbp4, Lum, Alox15, Ndrg4, Cox8b, Tnfrsf12a, Lmcd1, Mgat3,
Tmem147, Cox7b, Phb2, Hnrnpk, Abhd8, Hprt1, Amhr2, Nme1, Btg2, Npepl1, Emc6, Tspan3, Lamtor3, Sox18, Son, Uqcrh, Plaa, Abi1, Ddx27, Mtus1, Fads3, Sypl1, Txn1, Itga7, Usp5,
Atp5f1c, Gpc1, Sparcl1, Card19, Rbbp7, Inpp5a, Mxd4, Flna, Katnbl1, Tubb4b, Alas2, Hcfc1r1, Myadm, Psme4, Gja1, Akt1, Adamts1, Fhl1, Adam15, Cxxc5, Sirt5, Trim72, Cav1, Tln1, Arl2bp,
Uba2, Atp5mc3, Mlip, Hspa8, Ptgr2, Hmgn3, Psma6, Tns1, Hbs1l, Serpini2, Vim, Sorbs1, Phlda1, Rps19, Pxdn, Fbxo9, Sparc, Pgap6, Eef1b2, Crym, Rhot1, Usp28, Sptbn1, Rtl8a, Aldh6a1,
Bpgm, Coa5, Sdhb, Rnf10, Col4a5, Snx5, Timm21, Nedd8, Prph, Rps8, Cdc42, S100a16, Tcp1, Tln2, Kgd4, Ppfibp1, Arf4, Podxl, Mrpl45, Cdc50a, Lsm14a, Abca8a, Efnb3, Chordc1, Ywhae,
Ppp1r3c, Dab2ip, Rbis, Rere, LOC685548, Mrps7, Stard7, Rock2, Dennd5a, Mfge8, H1f0, Snx3, Pan3, Ankmy2, Zfand6, Cggbp1, Atp1b1, Rpl23, Mfn2, Wdr13, Hsbp1, Pecam1, Napa, Btbd1, Wdr1,
Tpm2, Sec11c, Ndufb5, Cs, Bzw2, Snw1, Eif4a1, Plcg1, Cyp51, Pcbp1, Xirp1, Cavin2, Pola2, Col4a1, Osbpl9, Rraga, Pacc1, Egln1, Ptpn11, Rcan2, Mrps5, Cisd1, Alkbh3, Sub1, Nap1l4,
Ankrd13c, Slain2, Vegfa, Gnb1, Ca14, Larp4b, Mtch2, Ghdc, Ppp1r14c, Eln, Vdac3, Stmn1, Tsen34, Htra1, Hnrnpm, Thada, Gask1b, Gsta2, Hltf, Shmt2, Sdcbp, Ubl3, Laptm4b, Amfr, Ybx1,
Glul, Ldhal1, Sf3b2, Asic3, Tmcc2, Ccn2, Lage3, Mybpc3, Dstn, LOC690109, Actn2, Tmem65, Agrn, Pde4dip, Arl8b, Immt, Ybx3, Rxrg, Wsb2, Ube2f, Mrpl15, Kank1, Ldaf1, Ndufb11, Tpt1,
Ndufa5, HIAT1
